Gene set: LJP005 MCF7 3H-NVP-BEZ235-0.37
Species: Homo sapiens
Database: Enrichr library LINCS L1000 Chem Pert
Set type: genes differentially expressed after treatment with a drug or compound
Resource: https://clue.io/

Up-regulated or higher (57):
ADGRG6, AMDHD2, BRD8, BTG1, CASP2, CBR3, CCNC, CD44, CD59, CDC50B, CDH1, CDKN1B, CLEC2B, CLU, CTDSP2, CXCL12, DEPP1, EDN3, EFR3A, EIF2S3, EIF5A, FGFR2, GADD45B, GLUL, H2AC6,
H2BC5, HBP1, ICAM1, ID1, IGF1R, IGL, INPP4B, KIF20A, MGLL, MREG, MT1F, MT1X, NEFH, NEFL, NR3C1, PAK1, PAN2, PEG10, PON3, RGS1, RND3, SCGB2A2, SORBS3, SORL1, SPINK2,
SYT1, TNNT1, TSC22D3, TUBA1A, TUSC3, XIST, YBX3

Down-regulated or lower (50):
ADARB1, ADH1B, CALM1, CCNE2, CDC25A, CEACAM5, CEBPA, CKB, COX7A1, CST7, CXCL8, DDX21, DDX3Y, DEGS1, DUOX2, DUSP2, EGR3, EIF1AY, ELANE, ENC1, GALNT3, GATA2, GCH1, GNAI1, GUCY1A1,
HERC6, HOPX, IGHMBP2, KDM5D, KLK6, KRT6B, LGR5, LIMCH1, LYVE1, MAT2A, MIR22HG, MNDA, NOP56, PRRG1, RAB5IF, REG1A, RPS4Y1, RRS1, S100A8, S100A9, SERPINB3, SLC16A1, SLCO4A1, SNAI2, SRGN
